CA12
Homo sapiens, CM4AI KOLF21J CRISPRi Gene Perturbation Atlas, Harmonizome

Up-regulated genes (234):
PGLYRP2, PDLIM7, KLF2, CIMAP1A, COL19A1, SPATA3, CAPSL, MUC3A, GAD2, DLL4, PRAP1, ERICH4, ASB17, AKR7L, MRGPRF, CCDC174, MAS1, INPP5F, TCF3, FITM2, CSGALNACT2, COX7B2, PLA2G4D, PTPRK, HBZ,
ABCA9, IZUMO3, CX3CR1, TXNDC8, KXD1, FRAS1, CNGB1, PRKACA, TAS2R43, SFR1, IL6, GJB2, CLEC4G, SAG, GRIN1, CIRSR, RERGL, OR1L8, CRYZL2P-SEC16B, CPB1, DCT, FLI1, SEC14L3, ADH1A, GJD2,
NPFF, AFM, ITGAL, DNAAF1, HKDC1, GMNC, LHX9, ZNF75D, GC, TAS2R41, IZUMO4, CLEC4D, CES4A, ELAPOR1, LTB, RCOR2, ENTREP3, GBX1, WNT10B, XRRA1, DNAAF11, NR0B1, OR8D4, CFH, ZBTB20,
TLK2, ZAR1, OR6B1, AKR1B15, PTK2, SPAG8, CCL27, GALC, CEP44, MEOX1, OR10G3, SEPTIN12, ASCL1, CORO2B, CCDC167, SCGB2A2, SCML1, ECHS1, PGCKA1, RNF144A, IL2RB, DCAF8L2, CEACAM8, PNPLA1, XCR1,
LRRC71, SERPINA11, RHEX, NXPE4, KIF16B, PRTG, TOPORS, ING2, UCP1, LRRC72, SORBS1, NPIPA9, CERS4, BSX, NPC1L1, KIAA1958, RP1, HBA2, LHX2, XPNPEP2, OLIG2, PCDHGB4, RAP1GAP, ARSF, RAB40A,
CDC42EP3, DDI1, IL40, ACVRL1, ADGRF5, PDE1B, MPPE1, MEIG1, RNF148, CLNK, ADGRE5, LRG1, PAPPA2, RNF168, B3GNT6, BICC1, RABGAP1, NKX1-2, CCDC110, ELOA2, ADCYAP1R1, ERVV-1, DEFB109B, KCNE2, ELAVL4,
CFAP61, LRRC52, ZAR1L, CPLX4, CD6, SNAPC2, HDGFL3, CRYGA, PCDHGA4, AIRE, NRP2, FBXO47, MFHAS1, ANGPTL6, CDO1, NLRP3, CSF1R, B4GALNT2, CFHR4, MRLN, AVP, LY6H, MYH13, SLC7A9, HLX,
PPP1R14D, C20orf144, NCBP3, ASGR2, CGB7, ACER1, KRT15, APOL1, SPMIP9, NXNL1, TSPO2, KLK2, TSPAN15, C19orf84, SCPPPQ1, APOBEC3C, CXCL16, VWA3B, SMCHD1, SLC36A3, HEG1, CETN3, CST1, CD177, NPIPA1,
SH2D1B, DHRS9, SOSTDC1, UBA7, DMP1, ACO2, CT55, PGBDF, ANKRD50, GGT6, ETNK1, METTL21C, TBC1D3I, UBE2U, ERMN, IGFL2, A1BG, CABCOCO1, EXOC7, CNTN1, CLDN2, MZB1, USP21, MIDEAS, GOLGA6B,
PSMA8, OGFOD1, UTS2R, MARVELD1, PPP1R27, TACC1, EBI3, SLX1A, MS4A4A
